# CPC014 HCC515 6H-s1042-10.0

Organism: Homo sapiens
Source: Enrichr library LINCS L1000 Chem Pert
Set type: genes differentially expressed after treatment with a drug or compound
Resource: https://clue.io/

Up-regulated or higher (45):
ACKR4, AGRN, ALPG, APBA1, ARIH1, ATF4, ATP2B1, ATXN10, BCAP29, C1orf115, CCDC25, CCNF, CCR1, CLCNKB, CRISP1, CUL5, CYP2R1, DPYSL4, EDA, FPGS, GPER1, HIGD1B, IDH3A, IFT74, INF2,
ISG20, ITGA4, KCNJ9, KDELR3, KIAA0509, MGRN1, NPAS1, NRF1, NRTN, NTS, P2RY14, P2RY2, PMP22, POU5F1P4, PROM1, PTPRO, RBCK1, REX1BD, SRCAP, TNFAIP8

Down-regulated or lower (31):
ABHD2, ADRA1A, AGL, AOX1, AQP1, ASF1A, AZGP1, BMP7, C19orf53, CBX8, CENPC, COG7, COX7A2, COX7B, CREB3L1, DCAF6, EPHA3, GBE1, GNAS, GPR65, H3C11, KRT19P2, MELK, MLN, OXCT1,
POLD4, PSPH, SATB1, SMYD3, SYNE2, TNIP1
